# CRCGN011_HEPG2_24H:F06

Organism: Homo sapiens
Source: Harmonizome dataset Carcinogenome Chemical Perturbation Carcinogenicity Signatures
Set type: small molecule perturbation
Association: gene-small molecule perturbation associations by differential expression of gene following small molecule perturbation
Measurement: gene expression by L1000 assay

dichloroacetic-acid 1.28 um perturbation at 24 h in HEPG2 (Carcinogenome)

Increased expression (85):
- AMDHD2 (amidohydrolase domain containing 2)
- INTS3 (integrator complex subunit 3)
- NR3C1 (nuclear receptor subfamily 3 group C member 1)
- SYNE2 (spectrin repeat containing nuclear envelope protein 2)
- HERC6 (HECT and RLD domain containing E3 ubiquitin protein ligase family member 6)
- CCL2 (C-C motif chemokine ligand 2)
- PNKP (polynucleotide kinase 3'-phosphatase)
- NUDT9 (nudix hydrolase 9)
- ADRB2 (adrenoceptor beta 2)
- LCN2 (lipocalin 2)
- PRR15L (proline rich 15 like)
- DENND2D (DENN domain containing 2D)
- PFKL (phosphofructokinase, liver type)
- CYCS (cytochrome c, somatic)
- RXYLT1 (ribitol xylosyltransferase 1)
- WDTC1 (WD and tetratricopeptide repeats 1)
- IKBKE (inhibitor of nuclear factor kappa B kinase subunit epsilon)
- CHN1 (chimerin 1)
- TGFBR2 (transforming growth factor beta receptor 2)
- HMHB1 (histocompatibility minor HB-1)
- CTC1 (CST telomere replication complex component 1)
- ADAT1 (adenosine deaminase tRNA specific 1)
- RRS1 (regulator of ribosome synthesis 1)
- SNX7 (sorting nexin 7)
- NMU (neuromedin U)
- CEBPZ (CCAAT enhancer binding protein zeta)
- SIRT3 (sirtuin 3)
- S100G (S100 calcium binding protein G)
- CPNE7 (copine 7)
- GUCA1B (guanylate cyclase activator 1B)
- TLR3 (toll like receptor 3)
- WNT16 (Wnt family member 16)
- QTRT2 (queuine tRNA-ribosyltransferase accessory subunit 2)
- HERC5 (HECT and RLD domain containing E3 ubiquitin protein ligase 5)
- PGGHG (protein-glucosylgalactosylhydroxylysine glucosidase)
- ADAM10 (ADAM metallopeptidase domain 10)
- DDX60 (DExD/H-box helicase 60)
- TUBA3C (tubulin alpha 3c)
- IL3RA (interleukin 3 receptor subunit alpha)
- CA7 (carbonic anhydrase 7)
- NXF3 (nuclear RNA export factor 3)
- ZBP1 (Z-DNA binding protein 1)
- TRIM5 (tripartite motif containing 5)
- PYCR3 (pyrroline-5-carboxylate reductase 3)
- PLEKHG5 (pleckstrin homology and RhoGEF domain containing G5)
- TSPAN14 (tetraspanin 14)
- CHPT1 (choline phosphotransferase 1)
- TMEM123 (transmembrane protein 123)
- BARD1 (BRCA1 associated RING domain 1)
- LGALS14 (galectin 14)
- KIF17 (kinesin family member 17)
- BMX (BMX non-receptor tyrosine kinase)
- EPHA3 (EPH receptor A3)
- GATB (glutamyl-tRNA amidotransferase subunit B)
- PHF7 (PHD finger protein 7)
- BIRC2 (baculoviral IAP repeat containing 2)
- DPP8 (dipeptidyl peptidase 8)
- DNAJB2 (DnaJ heat shock protein family (Hsp40) member B2)
- PTTG1IP (PTTG1 interacting protein)
- PIGB (phosphatidylinositol glycan anchor biosynthesis class B)
- GJA8 (gap junction protein alpha 8)
- CASP10 (caspase 10)
- EI24 (EI24 autophagy associated transmembrane protein)
- COA7 (cytochrome c oxidase assembly factor 7)
- DHX58 (DExH-box helicase 58)
- LOC102723996 (ICOS ligand)
- LY96 (lymphocyte antigen 96)
- YES1 (YES proto-oncogene 1, Src family tyrosine kinase)
- OXCT2 (3-oxoacid CoA-transferase 2)
- F2RL1 (F2R like trypsin receptor 1)
- MTNR1A (melatonin receptor 1A)
- ACTL8 (actin like 8)
- CTR9 (CTR9 component of Paf1/RNA polymerase II complex)
- LCT (lactase)
- FOXK2 (forkhead box K2)
- PLEKHJ1 (pleckstrin homology domain containing J1)
- TRIM21 (tripartite motif containing 21)
- MAP3K19 (mitogen-activated protein kinase kinase kinase 19)
- TUBA3E (tubulin alpha 3e)
- ADGRE3 (adhesion G protein-coupled receptor E3)
- XRCC2 (X-ray repair cross complementing 2)
- NGB (neuroglobin)
- AKAP3 (A-kinase anchoring protein 3)
- CHSY1 (chondroitin sulfate synthase 1)
- FBXW7 (F-box and WD repeat domain containing 7)

Decreased expression (42):
- HMG20B (high mobility group 20B)
- ABL1 (ABL proto-oncogene 1, non-receptor tyrosine kinase)
- MRPS2 (mitochondrial ribosomal protein S2)
- CCNB1 (cyclin B1)
- C2CD5 (C2 calcium dependent domain containing 5)
- TSPAN4 (tetraspanin 4)
- ZNF586 (zinc finger protein 586)
- NUP85 (nucleoporin 85)
- CCNB2 (cyclin B2)
- ST6GALNAC2 (ST6 N-acetylgalactosaminide alpha-2,6-sialyltransferase 2)
- HMGCS1 (3-hydroxy-3-methylglutaryl-CoA synthase 1)
- TARBP1 (tRNA guanosine 2 -O-methyltransferase TARBP1)
- LDHD (lactate dehydrogenase D)
- MAP7 (microtubule associated protein 7)
- USP6NL (USP6 N-terminal like)
- CHMP4B (charged multivesicular body protein 4B)
- GNAS (GNAS complex locus)
- DERA (deoxyribose-phosphate aldolase)
- SLC7A5 (solute carrier family 7 member 5)
- PKIG (cAMP-dependent protein kinase inhibitor gamma)
- MAPK13 (mitogen-activated protein kinase 13)
- ADI1 (acireductone dioxygenase 1)
- NR2F6 (nuclear receptor subfamily 2 group F member 6)
- RGS2 (regulator of G protein signaling 2)
- SESN1 (sestrin 1)
- CHIC2 (cysteine rich hydrophobic domain 2)
- IFRD2 (interferon related developmental regulator 2)
- NRIP1 (nuclear receptor interacting protein 1)
- STAT1 (signal transducer and activator of transcription 1)
- HLA-DMA (major histocompatibility complex, class II, DM alpha)
- MRPS7 (mitochondrial ribosomal protein S7)
- FCER1A (Fc epsilon receptor Ia)
- PDCD6 (programmed cell death 6)
- SAP30BP (SAP30 binding protein)
- SERPINB6 (serpin family B member 6)
- XPA (XPA, DNA damage recognition and repair factor)
- GRIA2 (glutamate ionotropic receptor AMPA type subunit 2)
- PHF2 (PHD finger protein 2)
- ACOX1 (acyl-CoA oxidase 1)
- SPAG4 (sperm associated antigen 4)
- GTF2IRD1 (GTF2I repeat domain containing 1)
- POP7 (POP7 ribonuclease P/MRP subunit)
